Organism: Mus musculus (genes given as human orthologs)
Source: Harmonizome dataset RummaGEO Gene Perturbation Signatures
Set type: gene perturbation
Association: gene-gene perturbation associations by differential expression of genes across RNA-seq samples from NCBI GEO
Measurement: gene expression by RNA-seq

Decreased expression (1182):
CACNA2D2, DENND2B, SLC30A4, TSPAN10, AMOTL2, TTC23, CRIM1, PAQR6, UBLCP1, TCTA, SLC38A4, ACE, ATXN7L3B, THBS1, GPC4, COX6B2, FAM107A, DLG3, FAM13A, CHKA, TAFA5, TSPAN15, HMGCS2, ST3GAL1, PDILT,
WDR35, PITPNM2, TWIST1, TMEM108, ITGB8, EHD3, CD164, PHLDB2, AS3MT, SLC22A8, MSX1, SOD3, NPNT, TIPE3, SLC35E2B, SRGAP1, DPYSL3, CCDC80, GRIK1, COL11A1, CYP2U1, BMP15, SARDH, C2orf72, GRB10,
SYDE1, ISM1, DCN, PKDREJ, TINAGL1, MLANA, RBM20, FLYWCH1, WDR6, CERS4, HSPB2, CLTRN, SPO11, SLC13A3, DIPK1C, MPPED2, ZNF483, PAPPA, STK39, WASL, SERTAD4, MARK1, MTX3, AOC3, PDGFRB,
MAGED2, AGRN, TDRD9, GPM6A, KLHL29, NR2E1, FBLN5, NPAS3, LHX2, ZHX2, PDZRN3, LRIT2, PPARGC1A, PFKM, SNN, PKDCC, WFDC1, KLHL13, MEGF9, CDC37L1, MRGPRF, PM20D2, CBX6, DMTN, AMIGO2,
ME3, LNX1, CLDN5, CDC42BPA, PLAT, FOXF2, ARHGAP42, SMIM10L1, ARL5B, ABHD14B, APBB1, STXBP5L, FAP, PALM2AKAP2, ENPP5, ADAMTSL3, GLO1, ZFP57, THPO, TMEM47, HDAC11, PTPRT, COBLL1, WNT2, ATP2B2,
ZBTB47, ARHGEF19, SOD2, LLGL2, SOX12, ACKR3, PLCL1, TGFBR3, RBMS3, LURAP1, NUTF2, TNXB, SDR39U1, PABPC1L2B, LAPTM4B, SMIM1, ZRANB1, PLEKHA7, CABCOCO1, GNAO1, DLGAP1, PHLPP1, KIF13A, CAVIN2, ISCA1,
COL6A3, USP46, TDRP, ACYP2, P4HTM, PTPRZ1, ARHGAP35, HACD3, MYH10, SGSM2, MTSS2, SNAI1, SETBP1, ZNF629, ZNF454, ZNF660, UNKL, CDKN1B, SLC38A11, ZNF532, NTRK3, PTGIS, B4GALT2, FOXO6, LRP3,
CROCC2, STON2, FRAS1, KAZN, INTU, HES5, C16orf89, WNT11, ROBO1, CDH22, POU2AF3, ALDH5A1, NRBP2, TRHDE, ARHGEF10, MAPK4, TOGARAM2, ZNF827, CCDC141, HKDC1, NAALADL2, LGR4, PHACTR3, SLC39A12, PALLD,
KLF12, ADRA2C, CDRT4, PLA2G7, SNTB1, TMCC3, PIK3IP1, NEBL, KCNT2, GDF11, AXIN2, CCSER1, CBX7, NKAIN4, BEX4, KIF1A, WSCD2, TOM1L2, TEAD1, RND3, SLC41A1, SLC45A2, PRSS23, APCDD1, AGT,
HYKK, SDC2, PALM3, SIPA1L3, PRDM16, NBL1, KYAT1, SLC25A42, ARMCX6, SLC2A10, NID2, TMEM263, PLCH1, PGAP4, NGEF, WDTC1, IL17RD, FAM222A, SHISA4, OPN4, AGTR2, HSP90AA1, FBXO16, ARHGEF40, IGIP,
ELOVL7, RCN1, MAPK8IP1, ATP6V1E2, FAM81A, IL20RA, PALS1, PPP1R1B, NCAM2, GXYLT2, GPR161, TBC1D30, SLC35F2, CALCOCO1, EIF4B, TEF, TACC2, OTX2, ATAT1, MRAS, MYLK3, PPFIA3, FBXO44, SERPINH1, FKBP9,
BICC1, SLC38A3, RAB36, KCNJ8, CAVIN3, LYPD6, KCTD1, ATP6V1B1, ENAH, GABRB3, RIMKLB, SEMA6D, CBARP, LURAP1L, WNT9B, RASL11B, PARVA, LRRTM1, SMO, PDE5A, CYP19A1, CLDN2, DLG5, SMARCA2, XPR1,
RD3L, SYDE2, LRRC52, ARHGAP44, CGN, UBE2R2, MYCBPAP, NDFIP1, SLC6A9, KIAA1191, GPC3, USP53, KDSR, MCHR1, NDN, DZIP1L, RAB11FIP4, LZTS2, CPA3, NPEPPS, UCP3, SOWAHA, SLC2A12, FGF7, TMEM232,
ORMDL3, AMT, SOX6, PRRC2B, PGRMC1, SLCO2A1, IGFBP5, NFIA, CHPF, PCOLCE2, FBXO27, TSPAN11, EMX2, C4orf33, CXADR, SIX3, KIAA2012, THSD7A, GABRA4, GNA11, CRISPLD1, LPAR1, OSMR, TNFRSF19, INHA,
GSX2, PRIMA1, L3MBTL3, ANKS3, EFNA3, CREB3L2, TOB1, GNAI1, PCMTD1, MROH7, APOLD1, MMP2, PHACTR1, PCYT1B, BCOR, EFNB1, DDR2, HMX1, CDKN1C, COL13A1, ATP13A5, PBX3, THAP12, TAFA3, HNF4A,
KLF15, WWTR1, ADRA1B, LRRTM2, KAT2B, RNF152, AQP11, ARHGAP5, RNF167, AFAP1L2, ITPR1, LVRN, GALNT10, ZFYVE9, WNT5B, FLRT2, TNS2, ADAMTS20, IRS1, DNAJA4, OBSL1, SYTL3, AHI1, HID1, DOCK9,
SHISA2, PLXDC2, LRIG1, ASXL3, BEND7, MYO6, CCDC149, STXBP4, MAGED1, DZIP1, KCNK1, AHCYL2, CLDN12, GLI1, AUTS2, ASPA, ALX4, CACNB1, FNDC4, SLC7A10, MAP7, PTS, WDR86, KCNS3, CDH13,
KRABD3, EFS, GNAL, FBXO9, ATRNL1, INSYN1, ADAM23, CAMSAP2, MMP16, APLN, BMP1, C9orf152, BHMT, MIGA1, ZNF503, ZBTB20, MAOB, MEIS2, ECRG4, RET, CNTNAP2, NCKAP1, PIK3R3, RFLNB, MEGF6,
ARHGEF12, IRX4, FSTL3, PTPRK, GLDC, VANGL2, TCF7, SCARA5, SEMA3F, ATP7B, C21orf140, PTCH1, SALL1, MYRIP, COL5A2, MEIS1, ASPNAT, OPTN, LMO1, SPOCK1, CRB2, FRYL, PHACTR2, ADHFE1, ASPN,
DOK6, RBM24, RTL6, SYNE2, NPR2, SSPN, LIMCH1, SMPD1, SYT17, RNF11, FYCO1, PODN, TENM4, CRHR2, SRPX2, GJD3, COL5A1, KDM5B, RPS6KA6, SLC2A1, KLHL7, IRX3, TPO, ENTPD2, PTN,
TPD52L1, SMAD5, LRRC1, CDR2, PLD5, ADGRA3, NYNRIN, EPB41L5, CCDC106, SLC25A23, MSI2, PCDH18, SGCE, KLHL30, PDGFD, DENND2A, COL6A2, APBA2, FBXL7, CNTF, KCTD15, PPP2R2C, TRABD2B, THBS2, RAPGEF3,
RBM33-DT, COL6A6, TSPAN6, ZBTB4, RRAS2, BMP2, CDC14A, CCK, FXYD6, TNC, TFAP2C, NAV3, DPEP1, MINAR1, WNT5A, INSR, TMEM45A, ADAMTS15, CNPY1, TCTN2, HSBP1L1, PLCE1, IGFBP3, AHR, MPP2,
ZNF354B, LMBRD1, PJA2, KLHDC7A, PLAGL1, BCR, CDH19, MFRP, PRKCZ, NUDT12, MACROH2A2, SLC5A5, SPHK1, ARHGEF18, MEDAG, LRRC7, SPATS2L, NFIB, SPATA31F1, SHANK2, HEY2, RGMA, OXSR1, KERA, PROB1,
PRPF40B, GSTT1, THRB, ABAT, MSRB3, EVA1A, LMOD1, MAP3K21, SV2B, NCOA1, PTGFR, LAMB1, RNF208, ZNF740, PAXX, KIAA1614, MORN4, RSPO3, VEGFC, DNAJB2, VIPR2, FAM8A1, SGK1, PACSIN3, SLC26A7,
ALDH6A1, TRIQK, ZNF579, HTRA1, CAPS2, EVC, KDELR3, PAK5, TCFL5, DLG1, TMEM132C, IL33, NCALD, GJB6, SHROOM2, IGSF3, IGF2BP1, VLDLR, CPQ, HCAR1, ZKSCAN7, DIPK1B, ARHGEF17, PARD6B, IP6K3,
OCA2, SEC14L2, LRCH2, FBXO10, COL18A1, ZHX3, SLC26A4, TMEM106B, SVIP, VNN1, FGFR1, SMARCA1, ABHD8, DAAM1, CSAD, FGFR2, SORCS2, THRA, IGFBP7, AKAP19, PYGO1, PPP2R3A, SHROOM3, IGF1R, PCSK6,
GPC6, EVC2, SEPTIN4, FGD5, ZNF23, ZC2HC1C, MTTP, RAB37, TMX4, CASKIN1, USP6NL, BEND5, PLA2G2C, SPATA33, LTBP3, MIA, PAWR, KIF1B, FREM1, TP53I11, LDHB, CERS1, ARHGAP26, SCUBE1, SOX9,
EDN1, ABCA5, B3GLCT, CBX5, CCBE1, LRIT3, VAT1L, AFF3, DPYD, COL12A1, KRT24, ZNF423, TRIL, CLOCK, SPRN, VEPH1, SLC20A2, RIC3, ISLR2, UBXN2A, DAB1, EPAS1, LRRC23, EPN2, VSTM4,
CTHRC1, INHBB, ROR2, TSPAN7, OCIAD2, VGLL3, PARD3B, CCDC181, FAM199X, MB21D2, SOSTDC1, ADAMTS2, NHSL1, TEAD4, ABLIM3, GPR27, LRRC32, FSTL4, ZNF536, CREBL2, ABI3BP, GRID1, MIGA2, CORO2B, LAMA1,
KLHL24, NTN3, CSGALNACT1, BCAT1, DDIT4, FOXI3, DPP4, PDE4B, RANBP17, COL4A2, MUSK, RTN1, PDCD4, LMAN1, GPR173, PNCK, TM6SF2, JPH2, MFAP2, CMTM5, PCDHB14, CCDC160, NWD1, NR2F2, CCDC33,
HIPK2, FGD1, TYR, SOX5, CIMAP1A, IGFALS, YBX2, TSPYL5, FN3K, ROR1, RORC, AMOT, CPE, BDH2, WDR13, OXTR, COL16A1, CCN3, GRIA3, MAGI2, ATP1B1, LPIN3, CFAP47, TMEM72, CD248,
AGGF1, PIP4P2, CACNA1C, PPARA, MPV17L, CYP1B1, CYS1, CFH, FHIP1A, SNRPN, GLI2, MAGI3, USP32, GLIS2, EFEMP2, OLFML1, BPNT2, FOXO1, GTF2IRD1, RASEF, CFL2, JCAD, AMOTL1, WSCD1, CRIP3,
PBX1, DAAM2, TSPAN5, MFSD2B, DLX3, CTNNAL1, EPHB2, NAP1L5, FZD1, AKAP12, SRGAP3, FHL1, FZD8, CCDC9B, SPIRE2, CNN3, AMMECR1, ZNF664, HLF, FLRT3, CXXC4, GGT1, FAM181B, SEC62, NPR3,
AIFM3, PHC1, CLDN1, SOX4, PALMD, FKBP10, PTK7, SLC16A2, EPCIP, C1QTNF5, GAS1, ADAM7, KCNA2, KRT222, ANO5, SERPING1, ZNF507, TNFRSF25, EHBP1, GPRIN2, OGDHL, ENTREP1, NTN4, FRMPD4, GJA1,
FBLN7, PPP1R26, GPR139, ANO1, ERLEC1, CDIP1, PORCN, RYK, NFIX, DDR1, EPDR1, ARHGAP29, MLPH, PAPLN, SETD7, EPHB4, PXDN, GFOD2, PALM, ARMCX2, PLEKHA6, CNTFR, FAM184A, ATP11A, SALL2,
FZD6, PRRX1, SLC25A34, ZNF24, EHD2, HSPG2, SOX13, CFAP300, BMP7, FADS3, DACT2, NUDT7, NGFR, GNA14, C8orf88, ARHGAP28, CHIC1, PDE1A, CYP7B1, DDAH1, ENPP4, PLAAT1, FBN1, TSPAN9, ITGBL1,
RRAGD, ABHD6, CDH4, GPRC5C, DKK2, COL5A3, SLC19A3, FXYD1, CACNA1I, USP13, CITED1, SCUBE3, RHPN1, SLC22A17, SPON1, ABCA4, CDC42EP1, KANK4, PAQR9, GOLM2, PPP1R9A, APPL2, FUZ, IGF2, CHRNA4,
LRRC4B, PLCD3, GABRA5, HYCC2, CTXN3, RAB11FIP2, PCDHGA4, RAI2, SLMAP, FGFRL1, STARD13, CCDC92, PTK2, YAE1, LGI1, CNTNAP4, LAMC1, TCIM, GPX8, CHRNB4, FMNL2, CLSTN1, ZDBF2, LRBA, DAPL1,
PRCD, GLUL, XRCC5, FGF1, BMP6, MEST, GAREM1, CALD1, TRMT9B, MN1, TAF9B, TMC7, RARRES2, STEAP2, KCNJ11, ATP9A, NEO1, PPP1R37, SEMA5B, IRX1, CACHD1, EFEMP1, LGALS4, RBPMS2, DCUN1D4,
PM20D1, C4orf54, FZD3, DBN1, KCTD6, BLACAT1, CCNJL, UBXN10, ALDH1A2, PDK2, KCNQ4, PYGM, YAP1, ASTN2, TNFRSF11B, CHI3L1, PLXNB1, CAMSAP3, SLC16A1, WDR72, TSHZ2, SYT9, NREP, UBE2E2, SORBS3,
RARB, C17orf67, GRK4, JAKMIP2, SLIT3, CTSK, PIP5K1B, PHLPP2, ILDR2, PTCHD4, OC90, PFN2, PTPN14, EPHX2, ARMCX1, CCDC85C, SYT12, TMEM8B, COBL, ZNF385B, ETNK1, OAZ2, STK33, FST, ARTN,
KCNH1, EPM2A, TNS1-AS1, MFAP3L, OLFM1, SV2C, CCDC68, PLAC9, IFITM10, DRC11, LMX1B, OTX1, PLCG1, ADGRL1, IL34, HAPLN3, NPDC1, ADAMTS8, DCLK1, INSYN2B, KCNE5, CLDN10, KCNJ13, TRIP6, NTRK2,
GULP1, PDE9A, PIPOX, GTF2I, PRDM11, PDGFC, NTNG1, FERMT2, NGF, KLHDC8B, RSPO2, SORT1, AASS, INS, PEBP4, TCAF1, HHATL, KLC3, EDN3, BOC, TDRD3, GALNT5, POSTN, AHDC1, CNST,
THBS4, HEPH, NR4A3, TC2N, DTX1, CHD3, EDNRA, ADAMTSL1, C3orf18, BACE2, RBM46, CLCN3, LGALS12, SORBS1, CTSF, DCBLD1, LRRC24, NMNAT2, TSPAN12, PRTG, MMAA, SLC16A4, PTPRM, CPZ, CYTL1,
WIPF3, TPBG, SYTL2, PWWP3B, SLITRK6, KLK8, STON1, DNAI4, F2R, WNK2, GPR143, FHL2, PRKAA2, ISLR, FREM2, MME, OPLAH, LRRC75B, SHISAL1, AFAP1, ZDHHC2, H2AC25, LIMK2, NR1D1, PITX2,
HIP1R, NEDD4, GPC1, DPY19L3, RHOJ, EFNA5, DTNA, SCARA3, SLC24A5, TLCD1, ZNF608, TOM1L1, USH1C, ST3GAL6, SLC2A4, RTN4RL1, JAM3, GRIK5, SFRP1, RASSF10, PLS1, CCDC157, HEG1, LRTM2, ACACB,
PLSCR2, KLHDC8A, BMPR1A, SLC35F3, CTF1, CFAP206, LUM, EBF4, RAB3IP, ABHD2, TMEM63B, SPTBN1, OGN, RAB39B, IL25, LOXL1, CACNA1S, IGDCC4, CIPC, GIP, LGI2, ABHD3, HSDL2, SLC5A3, STEAP1,
LYPD1, SLC25A35, GABRB1, MPDZ, ARVCF, SRR, SESN3

Set: GSE205070_2_v_7_mertk_mouse
rpe c57bl/6 p25 biol rep strain c57bl/6j epithelial wildtype none direct ex vivo use vs bmdm mertkov2 biol rep bmdms strain c57bl/6j immune mertk knockout version 2 macrophage differentiation (RummaGEO, )
Study: GSE205070
Link: https://rummageo.com/term-search?q=GSE205070
